Organism: Homo sapiens
Source: Harmonizome dataset LINCS L1000 CMAP Signatures of Differentially Expressed Genes for Small Molecules
Set type: small molecule perturbation
Association: gene-small molecule associations by differential expression of gene following small molecule perturbation
Measurement: gene expression by L1000 assay

Increased expression (41):
- DDIT4 (DNA damage inducible transcript 4)
- FDXR (ferredoxin reductase)
- FAS (Fas cell surface death receptor)
- ACKR3 (atypical chemokine receptor 3)
- CCNG2 (cyclin G2)
- H1-2 (H1.2 linker histone, cluster member)
- BAX (BCL2 associated X, apoptosis regulator)
- CFB (complement factor B)
- CLU (clusterin)
- BTG2 (BTG anti-proliferation factor 2)
- CES1 (carboxylesterase 1)
- DPT (dermatopontin)
- APOD (apolipoprotein D)
- H2AC6 (H2A clustered histone 6)
- S100A14 (S100 calcium binding protein A14)
- GADD45A (growth arrest and DNA damage inducible alpha)
- BIK (BCL2 interacting killer)
- CD24 (CD24 molecule)
- H4C8 (H4 clustered histone 8)
- CERS6 (ceramide synthase 6)
- FOSL2 (FOS like 2, AP-1 transcription factor subunit)
- GSN (gelsolin)
- ATP2B4 (ATPase plasma membrane Ca2+ transporting 4)
- AREG (amphiregulin)
- PIK3R3 (phosphoinositide-3-kinase regulatory subunit 3)
- ZMAT3 (zinc finger matrin-type 3)
- 1060P11.3
- MVP (major vault protein)
- SRPX (sushi repeat containing protein X-linked)
- BNIP3L (BCL2 interacting protein 3 like)
- TFF1 (trefoil factor 1)
- CDKN1A (cyclin dependent kinase inhibitor 1A)
- DDB2 (damage specific DNA binding protein 2)
- ERBB2 (erb-b2 receptor tyrosine kinase 2)
- ASCC3 (activating signal cointegrator 1 complex subunit 3)
- TXNIP (thioredoxin interacting protein)
- F13A1 (coagulation factor XIII A chain)
- GDF15 (growth differentiation factor 15)
- SELENOP (selenoprotein P)
- H2BC12L (H2B clustered histone 12 like)
- H2BC21 (H2B clustered histone 21)

Decreased expression (17):
- BIRC5 (baculoviral IAP repeat containing 5)
- CCNA2 (cyclin A2)
- CCNE2 (cyclin E2)
- CDC20 (cell division cycle 20)
- CDC6 (cell division cycle 6)
- CDCA4 (cell division cycle associated 4)
- CDK1 (cyclin dependent kinase 1)
- CENPN (centromere protein N)
- CENPU (centromere protein U)
- DTL (denticleless E3 ubiquitin protein ligase adapter)
- GINS2 (GINS complex subunit 2)
- MELK (maternal embryonic leucine zipper kinase)
- NPY (neuropeptide Y)
- PARP2 (poly(ADP-ribose) polymerase 2)
- PLK1 (polo like kinase 1)
- RFC3 (replication factor C subunit 3)
- RFC5 (replication factor C subunit 5)

Gene set: BRD-K63923597_S1147_MCF7_24.0_h_10.0_um
